LJP005 HCC515 24H-WH-4-025-0.37
Homo sapiens, Enrichr library LINCS L1000 Chem Pert

Set type: genes differentially expressed after treatment with a drug or compound
Resource: https://clue.io/

Up-regulated or higher (61):
ALDH1A1, APOD, ARL6IP5, ASCL1, ATP9A, BASP1, C14orf132, CA12, CAPN1, CCP110, CD24, CFB, CHGB, CLU, CRABP2, CSTB, CYP4B1, EFHD1, GRN, H2AC6, IGFBP6, LIMCH1, LTBP3, MAN2C1, MAOB,
MTSS1, MUC1, MVP, NEAT1, NR2F1, NUPR1, PBXIP1, PGAP6, PLCB1, PLXNB1, PPL, RAB26, RARRES1, RBM47, RPS4Y1, RRAGD, SC5D, SCN3A, SCPEP1, SERPINF1, SFTPA2, SFTPB, SNX11, SPINT2, SPP1,
TCTA, TFAP2B, TLR4, TMT1A, TPD52L1, TPP1, UCP2, VAT1, ZMAT3, ZMIZ1, ZNF91

Down-regulated or lower (69):
- ARL4C (ARF like GTPase 4C)
- ATAD2 (ATPase family AAA domain containing 2)
- CAV2 (caveolin 2)
- CCNA2 (cyclin A2)
- CCND1 (cyclin D1)
- CCND2 (cyclin D2)
- CDC45 (cell division cycle 45)
- CDK1 (cyclin dependent kinase 1)
- CDKN3 (cyclin dependent kinase inhibitor 3)
- CENPU (centromere protein U)
- COL15A1 (collagen type XV alpha 1 chain)
- CSRP2 (cysteine and glycine rich protein 2)
- CXCL1 (C-X-C motif chemokine ligand 1)
- CXCL9 (C-X-C motif chemokine ligand 9)
- DBF4 (DBF4-CDC7 kinase regulatory subunit)
- DNAJA3 (DnaJ heat shock protein family (Hsp40) member A3)
- DNAJC9 (DnaJ heat shock protein family (Hsp40) member C9)
- DTL (denticleless E3 ubiquitin protein ligase adapter)
- EFEMP1 (EGF-like fibulin extracellular matrix protein 1)
- EIF5A (eukaryotic translation initiation factor 5A)
- EPHB2 (EPH receptor B2)
- F3 (coagulation factor III, tissue factor)
- FABP5 (fatty acid binding protein 5)
- FOSL1 (FOS like 1, AP-1 transcription factor subunit)
- G0S2 (G0/G1 switch 2)
- GBP1 (guanylate binding protein 1)
- GGH (gamma-glutamyl hydrolase)
- GINS1 (GINS complex subunit 1)
- GINS2 (GINS complex subunit 2)
- GNA15 (G protein subunit alpha 15)
- GZMB (granzyme B)
- HEBP1 (heme binding protein 1)
- HMGB2 (high mobility group box 2)
- IFRD2 (interferon related developmental regulator 2)
- IGHM (immunoglobulin heavy constant mu)
- JUN (Jun proto-oncogene, AP-1 transcription factor subunit)
- LEF1 (lymphoid enhancer binding factor 1)
- MCM10 (minichromosome maintenance 10 replication initiation factor)
- MCM2 (minichromosome maintenance complex component 2)
- MCM4 (minichromosome maintenance complex component 4)
- MCM5 (minichromosome maintenance complex component 5)
- MCM7 (minichromosome maintenance complex component 7)
- MYBL1 (MYB proto-oncogene like 1)
- NEMP1 (nuclear envelope integral membrane protein 1)
- NIBAN1 (niban apoptosis regulator 1)
- NUSAP1 (nucleolar and spindle associated protein 1)
- ODC1 (ornithine decarboxylase 1)
- P2RX5 (purinergic receptor P2X 5)
- PBK (PDZ binding kinase)
- PDAP1 (PDGFA associated protein 1)
- PDE4B (phosphodiesterase 4B)
- PHLDA2 (pleckstrin homology like domain family A member 2)
- PLK1 (polo like kinase 1)
- PRIM1 (DNA primase subunit 1)
- PTGER4 (prostaglandin E receptor 4)
- RAD51C (RAD51 paralog C)
- RNASEH2A (ribonuclease H2 subunit A)
- RRM2 (ribonucleotide reductase regulatory subunit M2)
- SLC25A13 (solute carrier family 25 member 13)
- SUV39H1 (SUV39H1 histone lysine methyltransferase)
- TAGLN (transgelin)
- THBS1 (thrombospondin 1)
- TPM1 (tropomyosin 1)
- TRBC1 (T cell receptor beta constant 1)
- TRIP13 (thyroid hormone receptor interactor 13)
- TSPAN13 (tetraspanin 13)
- TUBB2A (tubulin beta 2A class IIa)
- UBE2S (ubiquitin conjugating enzyme E2 S)
- ZWINT (ZW10 interacting kinetochore protein)
